Organism: Homo sapiens
Source: Enrichr library Sciplex Drug Perturbation Signatures 2025
Set type: genes differentially expressed after treatment with a drug or compound
Resource: https://jaspar.elixir.no/

Up-regulated or higher (499):
ABHD12, ABHD2, ACADVL, ACBD6, ACTN1, ACTN4, ADAMTS9, AHCYL2, AK1, AK3, ALCAM, ANAPC5, ANKRD50, AP1M2, AP1S1, AP4S1, APOD, ARFGEF1, ARHGAP12, ARHGAP17, ARHGDIA, ARID4A, ARL15, ARPC2, ASCC1,
ATOSA, ATP5F1D, ATP5MG, ATP8B1, ATRNL1, ATRX, ATXN1, ATXN7, BABAM2, BASP1, BAZ2B, BBX, BCAP31, BCAR1, BCAS3, BCL2L1, BIRC6, BLTP3A, BPTF, BRAF, BTAF1, BUD23, BZW1, C1QTNF6, CA12,
CADM1, CAND1, CAPN1, CAPN8, CAPNS1, CARD14, CCDC12, CCDC170, CCDC18, CCNK, CD44, CD47, CD81, CDC42BPA, CDK12, CDK7, CDR2, CELSR2, CEMIP2, CFAP161, CHPF, CLHC1, CLIC4, CLTC, CLU,
CNKSR3, COBL, COMT, COPB2, COPS2, COX5B, COX6A1, COX6C, COX7A2, CPEB4, CREBBP, CSDE1, CST3, CSTB, CTBP2, CTSA, CTSD, CTTNBP2NL, CUX1, CYB5D2, DCAF10, DCAF7, DCDC2, DDIT4, DDX27,
DDX39B, DHCR7, DLG1, DLG5, DMXL2, DNM1, DSCAM, DST, DSTN, DYNC1LI2, DYRK1A, EDC3, EEF2, EEIG1, EEIG2, EFCAB14, EIF2B2, EIF4G3, ELAPOR1, ELOVL6, ELP2, EMB, ENOX2, ENSA, EPB41L1,
EPHA4, EPS15L1, ERBB4, ERC2, ERGIC1, ERRFI1, ESR1, ETV6, EXOC6B, FAM107B, FAM120AOS, FARS2, FBXO34, FBXO42, FHIT, FLNA, FLNB, FLOT1, FOXO3, FOXP1, FTH1, FUT8, GATA3, GATAD2A, GBE1,
GLCCI1, GNA14, GOLGA4, GOLGB1, GOLPH3, GPATCH2, GPD2, GPHN, GPRC5A, GRAMD1A, GRB2, GREB1, GRN, GTF2IRD2B, H2BC5, H2BC8, H4C8, HBP1, HDAC8, HEATR1, HEATR5A, HEATR6, HELZ, HERC1, HIF1A,
HM13, HNMT, HOMER2, HP1BP3, HS6ST1, HSDL2, HSF1, HSP90AB1, HYCC2, IGF1R, IGFBP4, IGFBP5, IMMP2L, INSR, INVS, IRF2BPL, IRS2, ITCH, ITGB5, ITPK1, JAK1, JAK2, KANSL1, KAT6B, KCNJ3,
KDM4B, KDM6A, KLF7, KLHL12, KLHL23, KMT2A, KMT2E, KRTAP11-1, KTN1, LAMP2, LARGE1, LARP1, LARP4B, LIN7A, LLGL2, LOC102724023, LRP10, LRP1B, LRPAP1, LTAP1, LUC7L3, LURAP1L, LY6E, MACROD2, MALRD1,
MAML3, MAN2A1, MAP3K13, MAP3K7, MARCHF6, MARCHF7, MARK2, MARVELD3, MAX, MBNL1, MBOAT1, MBTPS1, MCC, MCRS1, MED13, MED13L, MESD, MIA3, MICU2, MIDEAS, MINDY2, MLF1, MLPH, MLXIP, MMAB,
MNAT1, MON2, MPP2, MPZ, MPZL3, MRPS34, MSI2, MTDH, MTOR, MYH9, MYL12A, MYL6, N4BP3, NAV1, NAV2, NBR1, NCOA3, NDUFS1, NDUFS5, NECAB1, NECTIN1, NECTIN2, NEDD9, NFAT5, NFE2L1,
NFE2L2, NKTR, NMD3, NOCT, NR3C1, NR4A2, NUCB2, OCIAD1, OGDH, OLA1, OS9, OSTM1, OTUD7B, OXR1, P4HB, PABPC1, PACS1, PALLD, PAWR, PBX1, PCYOX1, PDCD4, PDE6D, PDE8A, PDIA6,
PDLIM5, PDSS2, PFDN5, PHACTR4, PHC3, PHF21A, PHKB, PI4KB, PIAS1, PICALM, PLCB1, PLD3, PLXDC2, PNPLA8, POLR2A, POTEF, PPCDC, PPM1D, PPP1R13B, PPP2R5C, PPP2R5E, PRKCH, PRKG1, PRRC2A, PRSS23,
PRUNE1, PRXL2A, PSD3, PSEN1, PSMB5, PSMD6, PSME4, PTPN12, PTPRF, PUF60, R3HDM1, RAB1A, RAB29, RABEP1, RACK1, RAD51B, RALGAPA1, RASEF, RASSF8, RBBP8, RBM33, RCAN2, RDX, RGS17, RGS6,
RHOA, RHOBTB3, RMND1, RNF150, RNFT2, RPL12, RPL15, RPL3, RPL30, RPL35A, RPL37, RPL37A, RPLP0, RPLP1, RPRD2, RPS10, RPS11, RPS14, RPS2, RPS21, RPS27, RPS29, RPS3, RPS4X, RPS6,
RRAS2, RREB1, RRM2B, RSF1, SAMD12, SBF2, SCAP, SCYL2, SEC13, SECISBP2L, SELENOS, SEM1, SEPTIN9, SERPINA3, SETD2, SFTPA2, SGSM2, SH3BP5, SIK3, SIPA1L1, SLC25A2, SLC25A24, SLC25A25, SLC39A6, SLC7A2,
SMURF2, SORT1, SOS2, SOX4, SPAG1, SPATA20, SPATS2, SPG11, SPICE1, SPOPL, SPTSSB, SQLE, SREBF2, SSR3, SSR4, ST3GAL1, STAG2, STARD13, STC2, STK38L, STX16, SUPT3H, SVIL, TAOK1, TARBP1,
TASP1, TAX1BP1, TBC1D5, TBC1D9, TENT2, TEX14, TFF1, TIMP1, TLK2, TM9SF2, TMEM135, TMEM178B, TMEM41B, TMEM44, TMTC2, TNRC18, TOB1, TOGARAM1, TOM1L2, TP53, TPM4, TRAK1, TRAPPC8, TRIM37, TRPC4AP,
TSC22D2, TSPAN12, TTC17, TTC3, TTC6, TTI1, TUBA1A, TUBA1B, TULP4, TYW1, UBA52, UBE4B, UBL4A, UBR4, UGCG, UGDH, UMPS, URI1, USP15, USP32, VCL, VGLL4, VPS45, VSIG10, WAC,
WDPCP, WDR26, WDR44, WDR45, WDR70, WDR83OS, WIPF1, WWOX, WWP1, WWTR1, XRN1, YLPM1, YPEL2, YWHAE, ZDHHC17, ZDHHC4, ZER1, ZFAND3, ZFC3H1, ZMIZ1, ZMYM5, ZNF398, ZNF789, ZNF804B

Down-regulated or lower (498):
NOL4L, MACF1, WDR62, RAB31, ALMS1, SMYD2, SIPA1L3, ZNRF1, CDK6, TBK1, TMPO, ALKBH1, SON, PTPRS, FBXL18, SMYD3, EZH2, KRT18, CYFIP1, SLC12A2, PANK2, ESRP1, CDV3, ATAD2, SNX8,
VMP1, CMC2, ATP1B1, TCF7L2, KRT19, RNF130, SLC38A1, MEIS1, SMG7, BRI3BP, FREM2, SLC4A10, TOP2A, HSP90AA1, DOCK1, CHD9, USP37, KIAA1671, ABR, UBA2, TRA2B, ATP1A4, ZNF609, CASK, RTN4,
CBX5, LDHA, POMT1, RNF213, PHB2, LYPLA1, OSBPL9, TPR, PRLR, ASF1B, DIP2C, CEP55, MAST2, NAA15, HDGFL3, ATP6V0D1, MAGED2, RBM28, NRP1, SHANK2, GINS1, PIK3CB, SHROOM2, SETX, TTL,
EIF5B, RANBP17, CPT1A, GLG1, TMEM164, MTHFD1, DAZAP2, FANCD2, FKBP4, GPC6, CHD6, ATRN, PHIP, TRIP11, AP2S1, SET, PKP4, NRCAM, ABCC1, SHTN1, EXOC2, ADPGK, HNRNPU, ACACA, ACTG1,
RNF24, CLSTN2, ELOVL5, EVL, S100A10, SNX5, KRT8, TBC1D9B, CA4, SMC4, WDR33, RRM2, HSPB1, HELLS, RPS9, SLC25A1, POLR3A, CPA6, RABL6, KPNA2, RAB22A, MYO5C, NUSAP1, EIF2AK2, YWHAB,
RFX7, TMEM245, KDM5B, TMEM64, ISG15, UBR5, LMNA, CD2AP, POLR1A, CDK5RAP2, PCDH9, ENO1, PAPSS2, XRCC3, POLA1, ZWILCH, DAND5, RAD21, ASPM, SAPCD2, SEPTIN6, AHCTF1, MPG, HELZ2, SLC1A5,
CYBA, AGTPBP1, CAMLG, NPM1, SEMA3C, TBCD, TMPRSS4, ASCC3, RERE, UBE3C, SPIDR, RBL1, HSPA8, RAP1B, PTPRJ, MECP2, RPL32, ZNF217, EMP2, NOS1AP, COL4A5, AMBRA1, SFMBT2, PDXK, NLN,
SMG6, GTF2IRD1, MSH3, SNX14, PPM1E, FRMD5, MED12L, SMARCA4, DCP2, TTF2, TCERG1, ADCY1, NAA20, SLC25A36, ASH1L, MYO10, PLXNA4, FARP2, SYTL2, MPHOSPH8, DENND1A, HERC2, SMG5, H3-3B, DGKD,
MYBL2, ANKRD27, RHEB, GATAD2B, BRK1, SETBP1, MAN1A2, NUCKS1, RABGAP1, DEK, RNASE1, QKI, KAT6A, DCBLD2, PPP2R2D, DNA2, DPM1, INPP4B, SYNE2, FXYD3, CYRIB, RAPGEF1, UBXN7, LMNB1, CCSER1,
HSPA5, BRIP1, PCNT, ADAR, CLOCK, LCORL, SMC3, HACD2, TXNIP, HUWE1, SEC31A, MKI67, RUFY1, EPC2, CBFA2T3, PBX3, PPP1R12A, IFI6, PRC1, HSPH1, BRD4, DYNC2I2, USP8, AREG, TCF12,
INIP, CDC42SE1, JMJD1C, PTPRK, DTNA, RPS8, VTI1A, TAF15, NOL11, NHSL1, GAPDH, NUP160, HIPK2, AGGF1, SH3D19, PMP22, ZDHHC20, SUPT6H, AMZ1, CACNG4, TENM3, ST6GALNAC2, FBRSL1, HNRNPF, CXXC5,
KDM2A, HMCN1, AP2M1, DARS1, MAML2, ZCCHC8, ETF1, TMEM63A, MAGI3, PKM, QSER1, CRACD, SULF2, APPBP2, BCR, WASL, FANCI, BRCA2, KRR1, ANLN, ZMYND8, STAT1, TMEM209, PSD4, CDK17,
ZNF367, FANCC, UACA, HMGB1, SATB2, OSBPL10, NRG3, IFITM3, ANKRD11, CSE1L, GDNF, ATP8A2, MCM3AP, SCLT1, DHTKD1, MGMT, MLLT3, NT5C2, MDM4, RIGI, UBC, LOXL2, ZRANB3, TRIM33, PCM1,
CENPP, SNRNP200, CD63, JARID2, NAALADL2, SMC1A, CHD1L, ADGRG6, GTF2I, ARL6IP1, BTBD9, CORO1B, ACTR2, CCDC88C, SERINC5, ILF3, PHB1, PLEKHA6, DKK1, RASA2, PLCB4, TANC2, NCKAP5, TPD52L1, JADE2,
EEF1D, AK8, STK39, TUBGCP2, PCF11, IQCB1, ATP2A2, NTN1, SMURF1, AGR2, MBD4, ATIC, PGR, TMX4, ANGEL1, BMP7, PPDPF, JMY, EEF2K, DIP2A, NFIB, DTNB, EPHA6, ARID5B, ARHGAP35,
GNGT1, SHISA9, TET2, MBTD1, DNAJA1, ADIPOR2, PRKDC, SMYD4, SMARCC1, PATJ, THRB, SKA2, VPS13B, RBM15, RALY, WDR59, LRSAM1, FANCA, ELOF1, RNF139, ODR4, NEBL, DHDDS, SDK1, SLC6A14,
SAMD4A, PITPNC1, NPDC1, DGKH, PMEPA1, ZFP36L2, TFDP2, SP3, LGALS3BP, ZC3HAV1, TBL1X, MAST4, ATAD2B, MIPEP, LMTK2, MAP4K3, ACAP2, NCAPG2, SCAPER, IFI27, SLC25A29, TRAPPC9, DNM2, WDFY2, SCUBE2,
EPHB4, PTGES3, TRIO, PDZRN3, HECTD4, HERC4, TRPM7, IQGAP1, MYO1D, SYT1, NCOA2, MRPL13, TUBD1, PPP4R3A, CCND1, BCAS4, CHD4, CCNY, SLC24A3, PDS5B, BRCA1, TOR1AIP2, NFATC3, TPT1, LIN54,
LDLRAD3, RUVBL2, ASAP1, JPT1, USP13, HACD3, KDM2B, KANK2, BMPR2, DOCK5, TANK, PPP5C, RTN4RL1, TOM1L1, PCBP3, GPATCH8, VPS35L, CHD8, PCSK6, KPNB1, AHNAK, KYNU, CCNF, WWP2, NPAS3,
FAM13B, TPI1, RSRC1, VPS54, ABHD3, COMMD10, HIBCH, HS3ST3A1, GSE1, AP1S3, HNRNPUL1, CHCHD3, HECTD1, SIDT1, VAV2, SRBD1, TRIM24, FCHSD2, PITPNB, CLSPN, ITGB4, CFDP1, PUS7

Set: MCF7 S-RUXOLITINIB 10UM 24H
